Gene list: lansoprazole-2967
Species: Homo sapiens
Database: Harmonizome dataset CMAP Signatures of Differentially Expressed Genes for Small Molecules
Set type: small molecule perturbation
Association: gene-small molecule associations by differential expression of gene following small molecule perturbation
Measurement: gene expression by microarray

Increased expression (99):
- CEP41 (centrosomal protein 41)
- ABCA7 (ATP binding cassette subfamily A member 7)
- DHTKD1 (dehydrogenase E1 and transketolase domain containing 1)
- CCNK (cyclin K)
- HCFC1R1 (host cell factor C1 regulator 1)
- CAMKMT (calmodulin-lysine N-methyltransferase)
- DBNDD1 (dysbindin domain containing 1)
- ALDH3B1 (aldehyde dehydrogenase 3 family member B1)
- FNTB (farnesyltransferase, CAAX box, subunit beta)
- GPRASP1 (G protein-coupled receptor associated sorting protein 1)
- CYLD (CYLD lysine 63 deubiquitinase)
- PAPPA (pappalysin 1)
- FAM3A (FAM3 metabolism regulating signaling molecule A)
- SS18 (SS18 subunit of BAF chromatin remodeling complex)
- DHX34 (DExH-box helicase 34)
- DESI2 (desumoylating isopeptidase 2)
- SSTR5 (somatostatin receptor 5)
- EPHB2 (EPH receptor B2)
- SIPA1L3 (signal induced proliferation associated 1 like 3)
- ASPSCR1 (ASPSCR1 tether for SLC2A4, UBX domain containing)
- OAS2 (2'-5'-oligoadenylate synthetase 2)
- VWA8 (von Willebrand factor A domain containing 8)
- PGAP1 (post-GPI attachment to proteins inositol deacylase 1)
- ARHGEF1 (Rho guanine nucleotide exchange factor 1)
- CCSER2 (coiled-coil serine rich protein 2)
- TCN1 (transcobalamin 1)
- EDAR (ectodysplasin A receptor)
- DBT (dihydrolipoamide branched chain transacylase E2)
- TMEM120B (transmembrane protein 120B)
- ZNF771 (zinc finger protein 771)
- FCAR (Fc alpha receptor)
- WWC1 (WW and C2 domain containing 1)
- TBL1X (transducin beta like 1 X-linked)
- CREM (cAMP responsive element modulator)
- RBFOX2 (RNA binding fox-1 homolog 2)
- NUP88 (nucleoporin 88)
- SLCO3A1 (solute carrier organic anion transporter family member 3A1)
- MID1 (midline 1)
- NMT2 (N-myristoyltransferase 2)
- PYGB (glycogen phosphorylase B)
- AFDN (afadin, adherens junction formation factor)
- UBTF (upstream binding transcription factor)
- MR1 (major histocompatibility complex, class I-related)
- CA8 (carbonic anhydrase 8 (inactive))
- MED31 (mediator complex subunit 31)
- EPN1 (epsin 1)
- RASGRP2 (RAS guanyl releasing protein 2)
- FASTK (Fas activated serine/threonine kinase)
- MZF1 (myeloid zinc finger 1)
- POLG (DNA polymerase gamma, catalytic subunit)
- ISG20L2 (interferon stimulated exonuclease gene 20 like 2)
- CAPN10 (calpain 10)
- LTB4R (leukotriene B4 receptor)
- STX7 (syntaxin 7)
- SMARCA4 (SWI/SNF related BAF chromatin remodeling complex subunit ATPase 4)
- BCAT2 (branched chain amino acid transaminase 2)
- TBCD (tubulin folding cofactor D)
- ILRUN (inflammation and lipid regulator with UBA-like and NBR1-like domains)
- CTIF (cap binding complex dependent translation initiation factor)
- ARHGDIA (Rho GDP dissociation inhibitor alpha)
- NFKBIL1 (NFKB inhibitor like 1)
- HMGN5 (high mobility group nucleosome binding domain 5)
- XIAP (X-linked inhibitor of apoptosis)
- GPATCH3 (G-patch domain containing 3)
- ATP13A2 (ATPase cation transporting 13A2)
- GLRX3 (glutaredoxin 3)
- NECAB3 (N-terminal EF-hand calcium binding protein 3)
- MTMR12 (myotubularin related protein 12)
- SLC35F5 (solute carrier family 35 member F5)
- ZDHHC24 (zDHHC palmitoyltransferase 24)
- SDS (serine dehydratase)
- RPL13P5 (ribosomal protein L13 pseudogene 5)
- NAA60 (N-alpha-acetyltransferase 60, NatF catalytic subunit)
- MMP14 (matrix metallopeptidase 14)
- PSMD11 (proteasome 26S subunit, non-ATPase 11)
- GK (glycerol kinase)
- SKP2 (S-phase kinase associated protein 2)
- RASAL2 (RAS protein activator like 2)
- RBM42 (RNA binding motif protein 42)
- GABPA (GA binding protein transcription factor subunit alpha)
- EPHX1 (epoxide hydrolase 1)
- KHSRP (KH-type splicing regulatory protein)
- KIF5C (kinesin family member 5C)
- FAM120C (family with sequence similarity 120 member C)
- HSPG2 (heparan sulfate proteoglycan 2)
- MON2 (MON2 regulator of endosome-to-Golgi trafficking)
- ST3GAL4 (ST3 beta-galactoside alpha-2,3-sialyltransferase 4)
- DUS2 (dihydrouridine synthase 2)
- STK11 (serine/threonine kinase 11)
- PDLIM2 (PDZ and LIM domain 2)
- TRIM3 (tripartite motif containing 3)
- BLTP1 (bridge-like lipid transfer protein family member 1)
- RPS6KA4 (ribosomal protein S6 kinase A4)
- PBXIP1 (PBX homeobox interacting protein 1)
- MAP2K7 (mitogen-activated protein kinase kinase 7)
- CHST4 (carbohydrate sulfotransferase 4)
- RUSF1 (RUS family member 1)
- CYFIP2 (cytoplasmic FMR1 interacting protein 2)
- SFI1 (SFI1 centrin binding protein)

Decreased expression (99):
- LRRC20 (leucine rich repeat containing 20)
- PLOD2 (procollagen-lysine,2-oxoglutarate 5-dioxygenase 2)
- SLC12A9 (solute carrier family 12 member 9)
- CTAGE9 (CTAGE family member 9)
- TRAF1 (TNF receptor associated factor 1)
- NINJ2 (ninjurin 2)
- ZNF197 (zinc finger protein 197)
- CISH (cytokine inducible SH2 containing protein)
- MVD (mevalonate diphosphate decarboxylase)
- GLCE (glucuronic acid epimerase)
- NR1H2 (nuclear receptor subfamily 1 group H member 2)
- VSIG4 (V-set and immunoglobulin domain containing 4)
- A2M (alpha-2-macroglobulin)
- MITF (melanocyte inducing transcription factor)
- TM7SF2 (transmembrane 7 superfamily member 2)
- PDLIM1 (PDZ and LIM domain 1)
- TMEM254 (transmembrane protein 254)
- QTRT1 (queuine tRNA-ribosyltransferase catalytic subunit 1)
- MAP6D1 (MAP6 domain containing 1)
- NINJ1 (ninjurin 1)
- SSBP3 (single stranded DNA binding protein 3)
- DGKE (diacylglycerol kinase epsilon)
- CCDC71 (coiled-coil domain containing 71)
- NDE1 (nudE neurodevelopment protein 1)
- RAB13 (RAB13, member RAS oncogene family)
- HILPDA (hypoxia inducible lipid droplet associated)
- EEF2KMT (eukaryotic elongation factor 2 lysine methyltransferase)
- HNRNPA3P1 (heterogeneous nuclear ribonucleoprotein A3 pseudogene 1)
- PIGL (phosphatidylinositol glycan anchor biosynthesis class L)
- ZNF862 (zinc finger protein 862)
- CTSV (cathepsin V)
- ZNF506 (zinc finger protein 506)
- ANKRD13C-DT (ANKRD13C divergent transcript)
- CHMP1A (charged multivesicular body protein 1A)
- GDPD3 (glycerophosphodiester phosphodiesterase domain containing 3)
- CRYL1 (crystallin lambda 1)
- BAHD1 (bromo adjacent homology domain containing 1)
- RGS2 (regulator of G protein signaling 2)
- HLA-DMA (major histocompatibility complex, class II, DM alpha)
- ZC3H3 (zinc finger CCCH-type containing 3)
- THEM6 (thioesterase superfamily member 6)
- ZNF286A (zinc finger protein 286A)
- FOS (Fos proto-oncogene, AP-1 transcription factor subunit)
- HP (haptoglobin)
- GNL3LP1 (G protein nucleolar 3 like pseudogene 1)
- SNX15 (sorting nexin 15)
- STAT5A (signal transducer and activator of transcription 5A)
- FCGR1A (Fc gamma receptor Ia)
- PTGS2 (prostaglandin-endoperoxide synthase 2)
- TMBIM1 (transmembrane BAX inhibitor motif containing 1)
- RGS16 (regulator of G protein signaling 16)
- CEL (carboxyl ester lipase)
- BNC2 (basonuclin zinc finger protein 2)
- ZNF32 (zinc finger protein 32)
- ITGAX (integrin subunit alpha X)
- TRABD (TraB domain containing)
- CD82 (CD82 molecule)
- DGAT1 (diacylglycerol O-acyltransferase 1)
- S1PR4 (sphingosine-1-phosphate receptor 4)
- ARFGAP1 (ARF GTPase activating protein 1)
- ADM (adrenomedullin)
- H2BC15 (H2B clustered histone 15)
- HCAR3 (hydroxycarboxylic acid receptor 3)
- WNT10B (Wnt family member 10B)
- LINS1 (lines homolog 1)
- MAP1S (microtubule associated protein 1S)
- SLITRK5 (SLIT and NTRK like family member 5)
- SMPD2 (sphingomyelin phosphodiesterase 2)
- IFIT1 (interferon induced protein with tetratricopeptide repeats 1)
- POMZP3 (POM121 and ZP3 fusion)
- IPPK (inositol-pentakisphosphate 2-kinase)
- CFP (complement factor properdin)
- CD9 (CD9 molecule)
- GABRB2 (gamma-aminobutyric acid type A receptor subunit beta2)
- ADORA3 (adenosine A3 receptor)
- SHPK (sedoheptulokinase)
- MED9 (mediator complex subunit 9)
- GSTZ1 (glutathione S-transferase zeta 1)
- TSPAN32 (tetraspanin 32)
- QPCT (glutaminyl-peptide cyclotransferase)
- GRAMD4 (GRAM domain containing 4)
- RCBTB2 (RCC1 and BTB domain containing protein 2)
- XKR8 (XK related 8)
- KLHL26 (kelch like family member 26)
- ENO2 (enolase 2)
- DENND1C (DENN domain containing 1C)
- TRIP10 (thyroid hormone receptor interactor 10)
- PHC1 (polyhomeotic homolog 1)
- PMFBP1 (polyamine modulated factor 1 binding protein 1)
- SPP1 (secreted phosphoprotein 1)
- MMP2 (matrix metallopeptidase 2)
- ZNF665 (zinc finger protein 665)
- FBXL7 (F-box and leucine rich repeat protein 7)
- SLC3A1 (solute carrier family 3 member 1)
- KLF2 (KLF transcription factor 2)
- DHRS3 (dehydrogenase/reductase 3)
- DHRS9 (dehydrogenase/reductase 9)
- DUSP2 (dual specificity phosphatase 2)
- NT5E (5'-nucleotidase ecto)
